Perturbed factor: LEF1 (DataSet_01_142)
Organism: Homo sapiens
Source: KnockTF
Method: differential expression after knockdown or knockout of a transcription factor or cofactor; direction is not given

Most changed genes, in the source's order (500):
LEF1, IGLL1, CCR7, BCL2A1, H2BC12, H2AC6, CD83, RGS18, ZC3H12D, HLA-DQA1, ID1, ATP2B1, ARL6IP5, EVI2B, TOB1, HLA-DMB, TARS3, MANF, NAPSB, YPEL5, MARCKS, S100A4, CTSH, GRAMD1C, CD86,
HSPB1, PSAT1, ZNF217, LRP4, MAN1A1, FCRL3, SUCLG2, CTSS, SLC16A9, ID2, AGL, TMEM123, LASP1, KIF26B, AMPD3, SERINC1, LYSMD2, MVP, NSMCE3, UBLCP1, NCKAP1L, EPS15, TMEM100, RAP2C, NIPSNAP3A,
HCK, ATP2B4, ENPP3, FBP1, SGMS1, PCTP, TMEM69, PRKAR2B, SLC43A3, PTGER4, ADAP2, SOX11, MACO1, PANK1, KMO, RAG2, GRN, SDHAF3, SAT1, SLA, DNTT, LSM2, CDC27, SAMSN1, PTPN6,
ZNF189, S1PR1, NFE2L3, ARFGAP3, STIP1, HCP5, OTUD6B, SDCBP, KLF10, SYTL1, DUSP2, SATB1, TSPYL4, H1-10, MAP3K8, SEPHS1, CDC25B, HRK, CDC45, ALDH5A1, E2F2, IER5, ETFRF1, PRAG1, DENND4A,
ZNF140, ELK3, HEATR5A, SNX11, GAPT, POLR3GL, RASSF2, ATF5, CBFA2T3, ATXN2L, TCL1A, RNF135, SIVA1, UBE2T, ARID4A, SIDT2, RILPL2, LAMC1, FHOD3, CAPG, FAM167A-AS1, SWAP70, TRPV2, FNBP1, ZFYVE26,
ARLN, TSPAN31, H2AZ2, CYP26A1, EVI2A, ORAI3, TACC3, KIAA0040, CD72, ANKRD36BP2, C16orf54, ATF4, UBE2S, ZFP36, CHAC1, ZNF260, FAS, SLC7A5, LGALS1, CHKA, PTOV1, CDC20, KLHL14, RIPOR2, WNT5A,
PPIL4, NCAPG2, ZMAT3, PIP4P2, TRIP13, GPR183, RAB30, LPIN1, BIRC5, ZNF623, MFSD1, TNFSF9, VNN2, ZNF468, SKA1, PYCARD, SIDT1, HIBCH, FIG4, BTK, TMEM154, TLR10, BATF, ARHGDIA, NFKBIE,
SLC2A6, MEF2C, CBFB, NOTCH2NLA, TMEM64, SGPP1, TMEM156, KCNJ1, ZFP36L1, MME, CREM, TM7SF2, PHGDH, ARRDC3, BTG1, CHEK2, SLC3A2, OMA1, TSPAN13, ACADM, TRANK1, ALKBH2, SSRP1, HMGCR, MKNK2,
TXNIP, SLC1A5, CDKN2C, UBP1, LGALS3BP, ID4, ALDOC, TRPC6, POP7, RANBP6, MYBL2, BEST3, LCOR, FCRLB, CLECL1, HLA-DPB1, EFR3A, STK17A, HLA-DPA1, DLEU1, PPFIBP2, MRPL58, UMODL1, CENPA, SEPTIN9,
HLA-DMA, CDC6, CCNA1, SMAP2, KBTBD6, GLIPR1, PSMA8, SH2B2, IKBKE, SGO2, ASF1B, SEC16A, CTSO, ZNF394, NUP85, LY96, PLAC8, MCM3, PCBD1, LSP1, VPS41, ARHGAP42, TBCK, CD40, ACOT7,
MAZ, TAF7, ZBTB41, POLD4, DNAJB4, UBA3, PARN, TFDP1, MAST3, ERCC1, GPR18, PTAFR, ITGB3BP, UCP2, SLC16A4, BRMS1L, STRA13, SYNGR3, IL7R, TUBB3, SNX10, RBFOX2, STXBP3, LGALS3, CDC50A,
RANGAP1, UNC119, UBE2Q2, RP2, SIRT1, IL32, MEIS2, TUBA1C, SERP1, GARS1, ACY3, PPM1G, ERBIN, FRK, PLEKHF2, GINS1, GCNT2, H2BC5, SLC12A2, ZYX, NIPSNAP1, MCM7, PAQR8, GPX1, PBK,
SELL, FCGR2B, ANXA4, GLCE, SESN1, CDCA5, HRAS, AKT1, NR2C2AP, CCNA2, CDKN3, DNASE1L1, SLU7, BCL11A, CYTIP, EID1, PITPNM2, RNF169, FBXO43, ITM2B, KIF2C, GZF1, SAMTOR, BMPR1A, HAUS7,
YTHDF3, PIGW, EIF2AK4, ST20-AS1, UBTD2, TUBB, IBTK, ESPL1, FERMT3, PNKP, MIB1, SPAG4, MCCC1, HMG20A, TIPE1, IL2RA, DMTF1, ENO2, TANK, NCAPH, MYBPC2, CKS1B, CRIM1, NUSAP1, ACBD5,
BMF, TAGAP, FHIT, MDC1, N4BP2, PRIM1, HNRNPF, RRAS2, PBXIP1, STAT6, PASK, CALU, TUBA1B, TIGD2, SPIN4, C6orf120, IGF2BP3, MRPS28, ZFAND6, BICD1, DNAJB9, ZNF786, ALOX5, RRAGD, BTG2,
TRIM32, ZAP70, CXCR4, GADD45A, SERPINF1, WASF2, SENP8, MKI67, ZFAND2A, RHOBTB2, PRSS2, SH2B3, CD180, CEBPB, HJURP, KLHL23, GNG10, PHYH, ABRAXAS1, EGR2, LACTB, ABHD3, CCNF, MORC3, GLMP,
THUMPD1, MAP4K3, NCOA1, ZWILCH, CHMP2A, HSD17B11, DCPH1, FAM13B, OPTN, SH3KBP1, SINHCAF, TM2D3, ZNF804A, NDUFAF3, CCDC92, SOX2, REEP5, IL2RG, INPP5D, CBX5, FBXO11, WDFY4, POC1B, USP1, NIPSNAP2,
TRAPPC6A, RPL31, RETREG3, BIRC2, ITGAL, BHLHE40, ANKRD44, FXYD7, MGLL, SPPL2A, TRAF4, SLC15A3, ZNF506, VPS26C, PPP1CB, NR3C1, MYLIP, CPNE2, SLC71A3P, SLC1A4, CBLL1, FEN1, MFSD6, NEK2, NIF3L1,
DNAJC10, REST, PHKB, CERT1, KIFC1, PLPP6, SPAST, HOMER3, PARP2, SERPINI1, MBIP, H2BC21, RNF146, TPX2, ANKRD46, ABAT, ERAP2, RPS24, THTPA, C1orf174, ZNF267, CSRP2, UBL3, UBE2C, DECR1,
BANK1, BDKRB2, RRM1, ASS1, ATL2, CTDSPL2, TEDC2, DCP1B, HADHB, LIG1, ENOPH1, GSDME, BICD2, PRPSAP2, EPM2AIP1, PYHIN1, MAP2, RRM2B, HNRNPAB, SMAP1, PIK3C2B, FOXM1, RWDD3, TBPL1, SOX8
